LMO3 KD human GSE41712 sample 1788
Homo sapiens, Enrichr library Gene Perturbations from GEO

Study: GSE41712
Set type: genes differentially expressed after knockdown, knockout, mutation or overexpression of the named gene
Resource: http://www.ncbi.nlm.nih.gov/geo/

Up-regulated or higher (300):
TNFAIP8, TM4SF1, CNTN3, ACTC1, RANBP3L, ZNF385D, PPFIBP2, BRINP1, LGR5, USP12, CALCR, SNORD3D, FAM171B, TLR4, DPY19L4, TIPARP, CYRIB, RNF182, CHPF, OSTF1, GREB1L, FGD4, CACNB2, SEMA4G, CFAP69,
WIPI2, STK17B, LNX2, GPM6A, CPZ, GFRA1, CDCA7L, TRIAP1, SLC44A3, SHISAL1, ACER3, MRPS33, NKAPL, SLC2A3, PITHD1, TRPC6, SLC39A7, ABCD3, EDEM2, KDM1B, ADAMTS9, STEAP4, FHL5, DCAF6, MTMR12,
ART3, NCOA2, TMEM100, RNF125, CDR1, PAMR1, RORB, HMGB2, RCAN2, ADA, HGF, RAPGEF5, CHD7, DIXDC1, BRMS1L, ENDOD1, CILK1, CMTM4, PLSCR4, IL7R, ZNF275, FAM135A, STC2, INS-IGF2, LDHB,
RERG, TAF5, PDGFRL, IFI44L, TK2, COX6C, IGFBP2, LACC1, GALNT15, CASP1, CYB5D1, CD163, PSG5, EFHB, TSPAN5, ARSK, SLCO2A1, ELK3, CYRIA, B4GALT4, PRELID3B, STARD5, TRPS1, SLC39A10, TC2N,
STEAP1B, PTGFR, PDE7B, MCEE, TCP11L1, TRIB2, RIMS1, TMEM41B, SCUBE3, CLEC2B, CAMKK2, LONRF1, LRRK2, ADRA2C, SLC6A6, RPS29, NDFIP2, RBMY2EP, CERS6, ID1, GPD2, PDZRN3, TM4SF20, H2BC3, GLUL,
MYLIP, RPS12, PPIL6, ALDH1A1, SERINC5, SLC7A7, PDE1A, LIX1L, OTUD7B, KLHL8, LBH, NETO2, MACIR, ZMAT3, EMCN, CLNS1A, CFLAR, CCDC68, DESI2, GALNT5, HS3ST3B1, TFPI, TSC22D3, RALGPS2, H3C10,
MGARP, CYP7B1, RASL11A, ST3GAL5, UBA3, C6, C7, GALNT7, SAV1, LYPD6B, PARP6, CPM, ETV1, RNU4-1, NMRK1, SLC2A12, PLAG1, ALDH2, FGF10, CHST15, B3GLCT, USP53, ITGA10, TGFB2, GPX8,
LRRN1, MCTP1, LTBP1, EML1, SGK3, CD82, PKP2, TYW1B, LRRN3, SLC40A1, HTR2A, HLF, TSPAN11, ZNF204P, BEX1, TERC, ELF2, SATB1, DIRC1, FBXO33, SHLD2P1, PTGER2, MAP2, TTL, PNPLA3,
USP46, KCNK2, MICA, MSMO1, SLC39A11, CNR1, MCFD2, LPAR4, CYTH3, C8orf33, TXNDC16, SBSPON, USP18, ABCD2, CWF19L1, AREG, DPY19L1, MASP1, PSG3, RMND5A, SSH2, SLC17A5, ITGB3BP, CYP51A1, SMOX,
GRAMD1C, FMO2, ASMTL, HINT3, ACKR1, HERC6, MMD, MET, GDF5-AS1, HSD17B11, VSNL1, INPP5F, ACSS3, HK2, PDK4, GULP1, PFDN5, ARRDC4, PLCB4, SLC2A13, CADPS2, ANKFN1, AGTR1, RNF144B, CNTN4,
CASTOR2, SNORA20, CXCL1, SEMA7A, SLC18B1, USP41P, UBR7, FRZB, PSD3, CALCRL, SPATA6, SNORA24, PRPS1, MOB3B, PDE5A, DISP2, MIGA1, CYP1B1, DNAJB4, NPR3, KCNMB4, FGF13, CTNNAL1, HMGCS1, CORIN,
IFT20, SNORD113-4, SMOC2, MIR2110, RPS21, NRK, C2CD2, AFF2, PHF10, PRL, POLR1F, GPM6B, KIAA0040, OAS2, PIK3IP1, CFH, CDH20, C18orf54, ULBP1, ADAM22, VPS4B, NDNF, RBSN, SEMA6D, GPR63

Down-regulated or lower (300):
AADAC ABCA9 ACACB ACADM ACKR2 ACOX1 ACSL4 ACVR2A ADAM12 ADIPOQ AFF4 AGL AKR1C2 AKT1S1 AKT3 ALOX5AP AMIGO2 ANLN AOC3 AP5M1 API5 AQP1 AQP7P1 ARF6 ARHGEF40
ARL1 ARL5B AS3MT ASPN ATF5 ATP11A ATP1B1 ATP9A B3GALT1 B3GNT5 B4GALT6 BLID BLOC1S2 C12orf75 C3 C5AR1 C5AR2 C6orf62 CACNB4 CARNMT1 CASP6 CCN4 CCNC CCNG1 CD200
CD46 CDH2 CDK17 CENPV CFAP97 CGGBP1 CHN2 CHORDC1 CMKLR1 CMPK1 COL15A1 COX15 COX18 CSRP1 CTSB CYFIP2 CYP4X1 CYTOR DACT1 DCAF17 DDIT3 DENND1B DGAT2 DKK2 DNAJC1
DPP4 DRAM1 DTL ECM1 EDEM3 EFCAB14 EGR2 ERI1 ERV3-1 F2RL2 FABP4 FAM91A1 FAP FBXO32 FKBP1A FLNB FMN1 FMO1 FRAS1 FRRS1 FSTL3 FZD6 FZD7 G0S2 GAA
GAGE2E GALNT12 GCSH GDF6 GEM GGT5 GJA5 GNA13 GNAI3 GOLT1B GPAM GPD1 GSTM4 GSTM5 H3C11 HCN1 HDHD2 HERPUD2 HEYL HOOK3 HP1BP3 HSDL2 IER3 IGF1 IGFBP5
IL18R1 IL6 INHBA IPMK ITGA2 ITGA6 ITGA7 ITGA8 ITGB8 ITIH5 JKAMP KIR2DL2 KPNA5 KRT7 LBP LDOC1 LGALS12 LHFPL2 LIMCH1 LIMS1 LIN7C LINC00312 LINC00537 LINC01963 LINC02913
LIPE LMAN1 LMO3 LOC100131860 LOC729080 LPL LRIG1 LRPAP1 LRRC58 LSAMP LTBP2 LY6G5B MAPK8IP1 MARCHF4 MCU MED14 MEST MFAP2 MFSD1 MGLL MIER3 MIR145 MIR221 MIR503 MIR503HG
MLLT11 MMP11 MOCS2 MRPS6 MSC MTX3 MUC15 NAV1 NNAT NOTCH3 NOX4 NPY1R NPY4R NPY5R NREP NT5C3A NTM OLAH OSBPL1A OSTM1 OXTR PAFAH1B2 PALMD PAPPA2 PAPSS2
PARM1 PBRM1 PCDH9 PCK1 PDE1B PGM2L1 PHLDB1 PHLPP2 PLA2G2A PLA2G5 PLAC8 PLEKHA1 PLIN1 PLIN4 PLPP4 PODXL POSTN PPP1R13L PRDM4 PRG4 PRKAA2 PTGIS PTGS1 RAB33A RAB3B
RBM7 RBMS3 RBP4 RCN2 RRM2B SCG5 SEC23B SEMA5A SERPINE1 SERPINE2 SFXN1 SGK1 SGMS2 SIKE1 SLC22A23 SLC22A3 SLC25A20 SLC25A30 SLC25A40 SLC2A1 SLC35B4 SLC5A3 SLIT3 SNORD116-21 SPDYE7P
SPIN1 SPIN4 SPMIP4 SPON2 SSPN STC1 STK32A SUCLG2 SUPT20HL2 SYNPO2 TBX5 TCEA1 TCTA TENT2 TGFBR1 THRSP TM9SF3 TMA7 TMCC1 TMED10P1 TMEM132C TMEM170A TMEM176A TMEM185B TMEM87B
TMX1 TNFAIP6 TNFRSF21 TNMD TNRC6C TNXB TRIB3 TSPAN14 TSPAN15 TUBA4A UBXN2B UCP2 UGP2 UHMK1 UNC5B VEPH1 WASF1 WEE1 XPNPEP2 XYLB YWHAQP8 ZBTB41 ZC3HAV1L ZFAND1 ZNF667-AS1
